K562 JNJ-26854165 10UM 24H
Homo sapiens, Enrichr library Sciplex Drug Perturbation Signatures 2025

Set type: genes differentially expressed after treatment with a drug or compound
Resource: https://jaspar.elixir.no/

Up-regulated or higher (496):
RERE, ZNF800, HBE1, UNC13D, HLA-E, TRIM56, ACSL3, TXK, ELF2, SLCO2B1, SRGN, RAP1B, MTDH, P2RX1, MIER1, GATA2, HADHA, SYCP2L, SQLE, KIF20B, NOSTRIN, TOX4, TFR2, CYBRD1, PSMA1,
NEMF, ELAPOR2, HIC2, SNX6, ANO10, MYL4, KPNA6, TUBB6, ZNF445, UBR4, OCIAD1, DMXL2, MND1, CPED1, MXD4, TP53, PAXIP1, PHACTR4, RSF1, SYCP2, ERBIN, XPO6, XPO5, RDH11, TAPBP,
RAB10, PTMS, PTH2R, PI4KA, HMGA1, RPL10A, ABHD18, ANKRD27, MAPRE2, GMPR, FAXDC2, TRA2A, ZNF706, RPL28, RNF24, PPP1R16B, TAX1BP1, ANXA11, PTTG1IP, TLN1, TMEM165, ZBTB44, CDC14A, NSD3, SPATS2,
CNOT4, RPL23A, PDE3B, PRAME, CAP1, STK38, NAV1, ACTR3C, PDS5A, PNKD, ADAM10, IL1R1, ACTR2, ORAI2, TEX10, DPY19L1, ZER1, CNTRL, KCTD20, DDB2, PPP3CB, MYO19, EIF3E, CMTM6, EIF4G1,
UBXN4, PRR14L, MAVS, SNAP23, ZBTB35, METAP2, SP3, DOCK11, CMBL, SYNGAP1, ABCA3, MTHFD2L, DSTYK, PHYKPL, SIK3, MAPK6, STRIP2, RTL10, IPO9, MIMS2, MRE11, RSRP1, GALNT5, CAPN7, TOR1AIP2,
SRRM1, RPS3, TUBB, RANBP9, POLR2A, NUCKS1, SLC38A2, ZKSCAN1, QARS1, CBX5, PKM, HECTD1, TRIM24, SEL1L, FBH1, LGR4, ZNF655, LRRC61, ST6GAL1, ITGA2B, GALM, MDK, TCERG1, STAT5A, YIF1B,
PNISR, ASH2L, LRCH3, TAOK1, RALA, TRIM58, PPP1R12A, ATP5MF, KAT2B, CDC42BPA, TGOLN2, BPTF, DCUN1D4, RNF138, FLOT2, PRPSAP1, TPGS2, POM121C, SERINC1, RAD54L, BAZ1B, ABHD5, ZEB2, DHTKD1, TTC3,
LRP10, CNST, XPR1, JUP, KMT2A, RPS27A, NPL, TNKS2, GMPS, HBG2, SPG7, NCOA3, DCAF6, TPST2, SATB2, ACER3, LPIN1, PTPN1, CCDC32, ICMT, NFATC2, UBR5, EIF3A, FBXO22, ATP1A4,
PUM2, BLVRB, HBG1, RPL15, ZNF83, SCAND3, FXYD5, RACK1, STRBP, USP6NL, TAOK3, VIM, RPS2, TRIM27, NDUFB2, HELZ, PRKD2, WRN, BRD2, IL6ST, SRSF11, MBD4, ETF1, MUSK, IMMT,
KLHL24, ARID4B, SOAT1, CAVIN1, PFN1, VWDE, ZCCHC7, MBOAT7, TMEM63A, ZNF148, RNF111, ANP32A, SMC4, ANAPC5, RUNX1, SET, RPL19, PPP3CA, NR2C2, EDEM3, NCKAP1, DCAF7, METAP1, PREPL, MOB1B,
TENT4B, SFTPA2, ABO, DNAJC9, HERC4, ETFA, COA1, NUP42, ZMYM4, SPTA1, ZC3HAV1, DDI2, INTS6L, RNF115, NFATC3, PRDX2, ARID3A, APOE, RPS6KA3, STON2, CCNI, USO1, USP24, TRIM33, ANAPC16,
TRIP12, SEC31A, TTC17, RPS8, MEF2C, CLTCL1, PSMD2, PPP6R2, ARHGAP6, PHF21A, KRT19, CFAP161, ZNF846, NFAT5, WDR33, SSR4, PITX1, SMCHD1, ARMC1, ZNF644, PIGU, CTSD, AIG1, KPNB1, E2F3,
RHOBTB3, TMT1A, SOS2, MIB1, MFSD12, EPS15, ACTG1, NKTR, PHF3, WAC, RPS6KA5, TOP6BL, CSAD, NUDT3, CD63, XPO1, KLHDC3, LCORL, PLD3, EPRS1, NFATC2IP, UPF2, ROCK2, SEC14L1, MARCHF7,
PABPC1, HDGF, MCAM, RPS9, SLC38A1, OR2AT4, TMBIM6, USP48, YDJC, YWHAE, GGA3, KDM5B, SSX2IP, DSG2, NUCB2, GPATCH8, MAN1A1, FBXO11, AHI1, DCAF10, IST1, KLHL22, SLC44A5, PAFAH1B2, TNRC6B,
RPL21, CSPP1, CR1L, TLK1, BRD4, WDR26, RPL35A, BTBD7, ENSA, AGAP3, MTHFR, AKAP9, ST8SIA6, GOLGA2, CDK6, CFLAR, SCAF11, MBTD1, PROC, SCLT1, RNASE1, PACS1, NME7, TANGO2, KIAA1328,
SRPK1, DMXL1, RPLP1, ACSM3, PARD6B, SLC25A37, TPM3, RPS24, MARCHF8, EDARADD, OGA, CALU, STAT3, RPL13A, MAPKAPK2, ST3GAL2, PCYOX1, UPF3A, RICTOR, DLGAP4, ADAR, HSPB1, AKR1C1, CDC42, NDC80,
ANK1, ZNF106, CLIC1, COMT, LRP12, KLHL23, TRPS1, SCARB1, AHCY, ATAD5, FASTKD1, COX5B, ZC3H13, DENND4A, INPP4A, PLOD3, ZFAND6, DNAJC6, ARHGEF12, SLC3A2, PLEKHA5, TERF2, FAM13B, FAM222B, AHNAK,
LASP1, HNRNPA2B1, PPP1R9B, PDZD8, EEF2, EIF2AK1, MTPN, FKBP5, TFPI, MRPL13, NIPAL3, RPS12, PPP1R12B, MLXIP, TBC1D14, TCF12, ELOVL6, STMN1, TEAD1, REPS1, IL12RB2, ZNF431, ZFYVE16, TMEM135, RPS6,
DNAH14, MED13, RPLP0, TAGLN2, MAP3K5, FANCI, RMND1, PKN1, TFDP2, RRAD, HMBS, AP2M1, KLF3, SWI5, MFGE8, PRDX1, UBE2D2, VPS41, SPPL2A, RAB1A, N4BP2L2, MYLIP, LRIF1, USP49, NBEAL1,
RIPOR3, CDK13, VPS35, ELOF1, PDCD6IP, NUP153, ZBTB38, EIF2AK2, RPL5, KCNH2, SESN1, PPARA, UBE2O, TET1, AHCYL1, RABL6, HECTD4, MAP3K20, PTPRA, KHDRBS1, DECR1

Down-regulated or lower (500):
AAK1, ABL1, ABL2, ACACA, ACOT7, ACTN4, ADARB1, ADGRB3, ADGRV1, AFG2A, AFG3L2, AGAP1, AK1, ALDH1A2, AMBRA1, AMOTL1, ANGPT1, ANKRD11, ANKS1A, ANXA1, AP3B1, APBA2, APOO, AQR, ARB2A,
ARFIP1, ARHGAP11B, ARHGAP21, ARID1B, ARID2, ARL13B, ARL15, ARL6IP6, ASH1L, ASPM, ATG7, ATP11B, ATP6V0E1, BABAM2, BACH2, BAZ1A, BAZ2B, BCAS3, BCL2L1, BICD1, BICRAL, BIRC6, BRAF, BST2, CABIN1,
CALN1, CAMTA1, CANT1, CAPN1, CARD11, CBFA2T2, CCDC14, CCDC57, CCDC88A, CCNY, CCT4, CD44, CDKAL1, CENPF, CENPL, CENPP, CEP128, CEP350, CEP85, CERS6, CHCHD3, CHD4, CHD7, CHLSN, CHST11,
CLASP2, CLEC16A, CLIP1, CMC4, CMSS1, CNKSR3, CNTNAP2, COMMD10, COX20, CRADD, CREB3L2, CRKL, CRPPA, CTBP2, CTDSPL2, CTNNA1, CTNNBL1, CUX1, CWC22, CWF19L2, DCAF1, DCHS2, DDIT4, DDX10, DENND1A,
DENND4C, DGCR2, DMD, DNAAF5, DNAJC1, DNM2, DRC8, DROSHA, DYRK1A, ECHDC1, EFR3A, EGLN1, EHBP1, EIF3B, EIF3H, ELOVL5, ENKUR, ENO1, ERC1, ERICH1, ESF1, ESRRB, ESYT2, ETV1, EXOC4,
FAF1, FAM133B, FAM13A, FAM168A, FAM171A1, FAM193A, FANCC, FANCD2, FARS2, FASN, FBXL13, FDFT1, FDPS, FER, FGF13, FGGY, FHIT, FKBP15, FLNA, FNBP1, FNDC3B, FOXJ3, FRMD3, FTL, FTO,
GAB2, GABRG3, GALNTL6, GAPDH, GATAD2B, GBE1, GCLM, GEMIN5, GLG1, GMDS, GNAQ, GNPDA1, GPAT3, GPBP1, GPC5, GPHN, GPR107, GSE1, GUSB, H2AC6, HAUS6, HEATR1, HERC2, HIBADH, HIPK2,
HLCS, HNRNPC, HNRNPM, HPCAL1, HS3ST3A1, HSP90AA1, HSP90B1, HSPA5, HSPA8, HYOU1, ICE1, IGF2BP2, IGF2BP3, IMMP2L, INO80, INSIG1, INTS4, IPO11, IPO7, IQGAP1, JARID2, JMJD1C, KATNA1, KAZN, KCNH5,
KCNQ5, KDM1B, KDM4B, KIF13A, KIF1B, KIF21A, KIF2A, KLHDC10, KNL1, LDLR, LIMD1, LIMS1, LIN9, LONP1, LRIG2, LRP8, LRRC8B, LSG1, LSM12, MACF1, MAGED1, MAML2, MAP2K5, MAP3K14, MAP4,
MAP4K3, MAP4K4, MAPKAP1, MARCHF3, MARK3, MBNL1, MCU, MDN1, MED13L, MED15, MED27, MEIS2, MKI67, MLLT10, MMAB, MPV17, MPZL1, MRPS27, MRTFA, MSI2, MSN, MTHFD1L, MTO1, MTOR, MYCBP2,
MYO18B, MYO9B, NASP, NCALD, NCAM2, NCAPD2, NCAPH, NCOA2, NCOA4, NCOR2, NDC1, NDUFAB1, NEBL, NEDD4L, NFIA, NIBAN1, NLK, NLN, NMU, NR6A1, NRDC, NRF1, NSMCE2, NT5DC3, NUP155,
NUP160, NUP214, NUP58, OGDH, OLA1, OSBPL8, OTUD5, P4HA1, P4HB, PAN3, PARD3, PARD3B, PCDH9, PCED1B, PCSK6, PCSK7, PDIA4, PDIA5, PDSS2, PDXK, PFKFB4, PGK1, PHF19, PHLPP1, PIBF1,
PIP4K2A, PITPNA, PKIB, PKP4, PLCB1, PLEKHA2, PLIN4, PMEPA1, POLA1, POLH, PPA2, PPIL2, PPM1F, PPP2R5C, PPP6C, PRIM2, PRKCA, PRKCB, PRKCSH, PRKDC, PRPF40B, PRPSAP2, PRR16, PSMD3, PSME4,
PSMG2, PTBP2, PTK2, PTPN2, PTPN7, PTPRB, PTPRJ, PUM1, QKI, QPCTL, QSER1, R3HDM1, RAB11FIP1, RABGAP1L, RAD51B, RALY, RAPGEF1, RAPGEF2, RBM19, RDX, RFX2, RHOH, RHOT1, RLF, RNASE12,
RNF216, RNF38, RNPS1, RPAP2, RPF2, RPN1, RPTOR, RRAS2, RSL1D1, RSRC1, RTN4, SAMD4A, SASH1, SBF2, SCAF8, SCFD2, SCMH1, SCN9A, SEC23A, SEC24B, SEMA3A, SEPTIN9, SERGEF, SERPINA2, SETX,
SFSWAP, SGMS1, SGO2, SH2B3, SHLD1, SHLD2, SIL1, SIPA1L3, SKAP2, SLC23A1, SLC25A2, SLC2A3, SLC35D4, SLC39A11, SLC6A4, SLC6A8, SLC7A6, SLC9A7, SLMAP, SMAP2, SMARCA4, SMG6, SMYD3, SND1, SNRNP200,
SNTB2, SNX29, SORBS1, SOS1, SPATA17, SPG11, SPIDR, SPRED1, SPTBN1, SREBF2, SRFBP1, SRMS, SRRM2, SSBP2, SSBP3, SSH2, STAU1, STAU2, STIP1, STK24, STT3B, SUMF1, SUPT3H, SUPT6H, SUSD6,
TADA2A, TAF15, TANGO6, TASP1, TBC1D22A, TBCD, TENM1, TENT2, TGFBR3, THADA, TIAM2, TIMP1, TMCC1, TMEM108, TMEM120B, TMEM131, TMEM161B, TNFAIP8, TNIK, TNPO3, TOM1L2, TRAF3, TRAP1, TRAPPC10, TRAPPC9,
TRIM44, TRMU, TSC22D2, TTC1, TTC27, TTC7B, TTF2, TUBA1B, TULP4, TXNRD1, TYW1, TYW1B, UBAC2, UBE2D3, UBE2L3, UBR2, UGGT2, ULK4, UNK, URB1, USP32, USP37, USP9X, UTP20, VMP1,
VPS13B, VTI1A, VWA8, WASF2, WDPCP, WDR27, WDR62, WT1, WWOX, XRCC4, XRN2, XYLB, YARS1, YES1, YIPF4, ZC3H3, ZCCHC10, ZCCHC8, ZFAND3, ZFPM2, ZFYVE9, ZMYND8, ZNF292, ZNF407, ZRANB3
